Gene list: Capsaicin-35 mg/kg in CMC-Rat-Liver-3d
Species: Rattus norvegicus
Database: Enrichr library DrugMatrix
Set type: genes differentially expressed in rat or human cells and tissues after a compound
Resource: https://ntp.niehs.nih.gov/drugmatrix/

Up-regulated or higher (278):
Ywhag, Aifm1, Hao2, Sdf2l1, Fgb, Sephs2, Tnfrsf9, Tbca, Ednra, Uba2, Pnpla2, Uxt, Usp38, Psmb10, Dnaja2, Apoa5, Smad5, Carhsp1, Cebpa, Rps3a, Ahcy, Mrpl53, Ak4, Lamp2, Cox19,
Ephx2, Rpl39, Mtarc2, Timm13, Dpp4, Ppa1, Arl8b, Htra1, Serpina3n, Perp, Crem, Rnf19a, Hacl1, Tat, Nedd4l, Rcl1, Slc37a4, Acsl4, Tmed9, Adora3, Cfap20, Zfp189, Bnip3l, Nap1l4, Mgat4b,
Acta2, Ppp1r3c, C9h2orf69, Slc22a1, Tsku, Ivns1abp, Zfp354a, Cyb5a, Cyp2c6, Erlin1, Aox1, Fmo3, Ubl3, Mpc1, Stt3b, Hadh, Eif2s1, Myh9, Strn, Ube2z, Cul3, Tcp11l2, Gusb, Abca8a, Txndc15,
Mogs, Abhd2, Ammecr1l, Cdip1, Hmgcr, Grhpr, Selenop, Pigu, Slc38a2, Abcb11, Itih4, Tmem256, Cyp3a18, Acadvl, Samm50, Tmbim6, Sar1b, Acsl1, Plg, Mif, Cdkn1a, Sds, Myadm, Gdi2, Naxd,
Epb41l5, Degs1, Cyp7a1, Cxcl9, Sdhb, Tmem135, Wfdc2, Herpud1, Emc2, Mgst1, Hmga2, Il6r, Usp3, Rpl6, Gckr, Abcc2, Rnf128, Nrep, Etf1, Timm10, Lrp1, Napa, Kat2b, Fabp1, Pck1,
Adamts1, Rbis, Pkdcc, CES5, Pmvk, Pgrmc1, Srsf5, Per1, Nek7, Atp1b1, Mat2b, Nop9, RGD1309362, Enpp2, Nudt4, Gc, Gpm6a, Lurap1l, Cyp2a2, Nob1, Cbr4, Yipf1, Klkb1, Enc1, Egfr,
Tnfrsf1a, Mrpl9, C9, Tm9sf2, Canx, Cyp51, Tmed7, Slco2b1, Uso1, Pccb, Puf60, Mdfic, Glod5, RGD1563521, Tsc22d3, Bach1, Usp5, Mcee, Ctsc, Zfand6, Fcna, Gstt3, Arl1, Psmd2, Itpa,
Mrpl32, Selenof, Cdc42ep4, Sub1, Pgcka1, H1f0, Tars1, Ifrd1, Chka, St3gal6, Mrpl16, Acadl, Atp5mc3, Glul, Pxmp2, Gk, Avpr1a, Rnf8, Slc25a25, Pfkfb1, Kmt2b, Sc5d, Upb1, Amfr, Minpp1,
Stau1, Sert1, Cisd1, Banf1, Sorbs1, Nipsnap1, Eif4a1, Ppcs, Pnrc1, Csad, Polg2, Mfsd2a, Mat1a, Psmb7, Lhpp, Rps17, Psmd13, Fam98a, Gsta2, Pecr, Emc3, Nudt21, Aldh6a1, Sult1e1, Gck,
Ephx1, LOC685548, Msrb1, Cdo1, Eif2s2, Rarres2, Rhoa, Sec22b, Vmp1, Acadm, Trpm7, Klf9, Cavin3, Dhtkd1, Ube2g2, Eif5, Pxmp4, Dram2, Tmem50a, Rps10, Cd302, Retreg1, Zfp36, Baat, HIAT1,
Litaf, Naxe, Psma2, Apoa2, Kdelr2, Cdc50a, Acaa2, Gbe1, Phb2, Cpt1a, Lypla1, Serping1, Serpind1, Ctsl, Serpina3m, Tgoln2, Fkbp11, Ube2b, Tspan12, Diaph1, Cops4, Dars1, Amacr, Pon1, Psmd3,
Fads2, Serp1, Ttn

Down-regulated or lower (322):
Abcc6, Abhd14b, Acads, Acly, Acox1, Acp2, Acss2, Acy1, Adh1c, Adhfe1, Adipor2, Adtrp, Agpat2, Ak3, Akap4, Akr1a1, Akr1c14, Akr7a3, Alad, Alb, Aldh3a2, Anapc5, Ang, Ankrd46, Apoa1,
Apoe, Arap1, As3mt, Asgr1, Atp5f1a, Atp5f1c, Atp5mc1, Atp5mc2, Atp5mf, Atp5pb, Atp5po, Bag3, Bcap31, Bola1, Bri3, C1h19orf12, C1qa, C1qb, C1qc, C2, C3, C4bpb, C5h1orf210, Ca3, Calm2,
Cbs, Ccl6, Cd14, Cd74, Cdc42, Cept1, Ces1c, Cfi, Churc1, Cideb, Cisd3, Clp1, Clta, Clu, Comt, Cope, Cops9, Copz1, Cox5a, Cox7b, Cp, Cpb2, Creg1, Creld2, Ctss,
Cuta, Cxxc5, Cyp1a2, Cyp2c11, Cyp2c22, Cyp2e1, Cyp3a23-3a1, Cyp4f6, Dcxr, Decr1, Dgat2, Dhrs3, Dmgdh, Dnajc3, Dpys, Dusp11, Ebp, Eci3, Eef2, Ehhadh, Ei24, Enpp3, Esd, Etfb, Fads1,
Fasn, Fbp1, Fbxo9, Fem1b, Fh, Fmo1, Fmo5, Ftcd, Fth1, G0s2, G3bp2, Gabarap, Gadd45gip1, Gamt, Gcgr, Gchfr, Gclm, Gda, Gjb1, Gls2, Glyatl2, Gne, Gnmt, Gsap, Gsta3,
Gucy1b2, Gys2, Haao, Hadhb, Hal, Havcr1, Hebp1, Helz2, Hhex, Hnrnpm, Hp, Hrg, Hsbp1, Hsd17b10, Hsd17b6, HSD3B, Hspa8, Hspe1, Icam1, Id2, Inmt, Inpp5d, Insig2, Ip6k1, Irf7,
Isca2, Itih3, Kank1, Pnp, Kmo, Lamtor1, Ldha, Ldhal1, Lgals8, Lipc, Lman1, LOC120101643, Maob, Map2k5, Mbl1, Micos10, Mpst, Mrfap1, Mrpl18, Mrpl27, Mrps27, Mrps7, Msmo1, Mvd, Mvk,
Mxd4, Ndufb10, Ndufb5, Ndufb7, Ndufb8, Ndufv2, Nedd8, Nfe2l2, Nfib, Ninj1, Nit1, Nit2, Nlgn2, Nlrp6, Nme2, Nme3, Nomo1, Npc2, Nptxr, Nqo1, Nr1h2, Nr1h3, Nr1h4, Nsdhl, Oaf,
Oas1k, Orm1, Os9, Osgin1, Ostf1, P4hb, Pabir1, Pacc1, Pbld1, Pcca, Pdcd6ip, Pdia3, Pdia4, Pdia5, Pdk2, Pemt, Pgam1, Pgk1, Phlda3, Pigr, Plbd2, Pmpca, Pon2, Pop5, Prdx1,
Prdx2, Prelid1, Prkd3, Prodh1, Prodh2, Psma4, Psmd4, Psme1, Psmg1, Pts, Pyroxd2, Rab5if, Rack1, Rbp1, Rcbtb2, Reep6, Retsat, RGD1564906, RGD1565157, Rnase4, Rnasek, Rnaset2, Rnf130, Rpl10, Rpl10a,
Rpl29, Rpl32, Rps15, Rps19, Rps20, Rps5, Rps6, Rpsa, Scp2, Sdf4, Sec11c, Secisbp2l, Selenbp1, Selenoi, Selenow, Serpina10, Serpina3c, Shfl, Slc22a18, Slc25a10, Slc25a3, Slc25a30, Slc34a2, Slc6a13, Smim14,
Smpd1, Snrnp25, Snrnp27, Snrpel1, Snw1, Snx3, Sod1, Sparc, Spcs3, Spop, Spp2, Sqor, Srd5a1, Srm, Ssna1, Stap2, Stard10, Stmp1, Sult1a1, Sult2a1, Taldo1, Tcp1, Tfrc, Timm23, Tln1,
Tmem150a, Tmem176a, Tmem205, Tmem254, Tmem97, Tpcn1, Tpt1, Tram1, Tsc22d1, Tst, Txn1, Ube2l6, Ugt2b15, Uqcrh, Urah, Usp18, Vdac3, Vkorc1, Vtn, Wbp1l, Xylb, Zfp36l1
